Snca KO mouse GSE19534 sample 555
Mus musculus, Enrichr library Gene Perturbations from GEO

Study: GSE19534
Set type: genes differentially expressed after knockdown, knockout, mutation or overexpression of the named gene
Resource: http://www.ncbi.nlm.nih.gov/geo/

Up-regulated or higher (307):
1600023N17Rik, 1700064N11Rik, 1700072H12Rik, 1700091H14Rik, 1700109H08Rik, 2010320M18Rik, 2310035P21Rik, 2410022M11Rik, 2610019N06Rik, 2610020C07Rik, 2610028L16Rik, 2610306M01Rik, 2700079J08Rik, 2900042A17Rik, 2900057H02Rik, 2900064B18Rik, 3110005L24Rik, 3110038A09Rik, 4432414F05Rik, 4833414E09Rik, 4930537H20Rik, 4930570G19Rik, 4930579G24Rik, 4932443L11Rik, 5430427G11Rik,
5430434F05Rik, 5730403I07Rik, 5730453C05Rik, 6030445D17Rik, 6330415B21Rik, 6330525I24Rik, 6430537I21Rik, 6430590A07Rik, 6720407P12Rik, 7530414M10Rik, 8030494B02RIK, 8430432A02Rik, 9030622M22Rik, 9130604C24Rik, 9430034N14Rik, 9430047L24Rik, 9430083A17Rik, 9630021D06RIK, A030007N12Rik, A130004G11Rik, A230061C15Rik, A330084C13Rik, A430061O12Rik, A430081F14RIK, A830021K08Rik,
A830091E24, AA386476, AA409587, Abhd14b, Adamts18, Adarb1, Adrb1, Agtr1a, AI428301, AI451250, AI480624, Airim, Alas2, Ank2, Ankrd39, Ano8, Anxa4, Aox1, Arf5, Asgr1, AU015603, B130034C11Rik, BB211804, Bbs9, BC001981,
BC038331, Bcdin3d, Bend3, Bltp2, C030007I01Rik, C130015C19, C130079B09Rik, C230014O12Rik, C230066G23Rik, C230098O21Rik, C76554, C76876, C77673, Camk1d, Camkk2, Catspere2, Cbln4, Ccdc163, Ccdc74a, Cd19, Cd24a, Cd83, Chst7, Cldn25, Cldn5,
Cnga4, Cpa5, Creg2, Cripto, D030041H20RIK, D10Bwg1070e, D10Ertd761e, D130051D11Rik, D19Ertd409e, D1Ertd564e, D1Ertd75e, D2Ertd93e, D430040D24Rik, D5Ertd683e, D630038D15Rik, D9Ertd256e, D9Ertd292e, D9Ertd306e, Dab2ip, Decr2, Dffb, Dgki, Dleu7, Dmap1, Dnah12,
Dnajb14, Dpp7, Dtx3, DXErtd242e, E330018D03RIK, Efcab7, Efna1, Elfn2, Eno1, Exoc3l, Fabp7, Fam171a2, Fbxl6, Fbxo5, Foxp1, Gabra5, Gabrg2, Gale, Ggcx, Gjb1, Gkn2, Glra1, Gm10062, Gm10330, Gm10482,
Gm11266, Gm11772, Gm14022, Gm15085, Gm15527, Gm17597, Gm17690, Gm17733, Gm19451, GM19586, GM19746, GM19773, Gm20083, Gm20274, Gm3556, Gm4285, Gm4354, Gm7536, Gpr158, Gprin2, H1f0, H2ac19, H2bc27, H4c2, H4c3,
Hbb-b1, Hbb-b2, Hgh1, Hk2, Hmgcs2, Hnf1a, Hoxc4, Hoxd9, Hsf2, Ier2, Ier5, Ifitm1, Igfbp1, Isoc2b, Itfg2, Kcna2, Krt222, Krt6b, Lamp5, Lcmt2, Lipt1, LOC100040377, LOC100503888, LOC100504423, LOC100505066,
LOC100505161, LOC552904, Lpxn, Mageb16, Malt1, Mblac1, Mcat, Mecr, Medag, Mettl5os, Mir124-2hg, Mir425, Mirlet7b, Mlst8, Mmp14, Moxd1, Msantd1, Mtrfr, Mvd, Ncmap, Neat1, Nelfa, Nemp2, Neurl1b, Nfu1,
Ntmt1, Olig1, Olig2, Otof, Otud7a, Oxld1, Palb2, Pcgf1, Pctp, Plvap, Ppil6, Prkab1, Prss3, Prss56, Psg28, Pttg1ip2, Pwwp3a, Pxylp1, Rab12, Rab13, Rab37, Radil, Rara, Reno1, Retsat,
Rpia, Rsrp1, Samd12, Scly, Sdhaf1, Sebox, Sema4c, Sema4f, Sgk2, Shd, Sirt4, Slc25a31, Slc2a6, Slc35d3, Snapc5, Snca, Snhg26, Snord47, Sobp, Sostdc1, Spr, Srp54b, Srsf5, Stk11ip, Supt7l,
Sv2c, Syt5, Tac2, Thnsl2, Tipin, Tmem269, Tmem80, Trp53rkb, Tsks, Tspan17, Ttc39a, Ube2l6, Ucn, Vamp8, Vstm4, Wfs1, Wif1, Xlr3b, Xpc, Xpnpep3, Zbtb5, Zc3h13, Zer1, Zfp433, Zfp593os,
Zfp647, Zfp652os, Zfp69, Zfp810, Zfp867, Zfp941, Zfp97

Down-regulated or lower (292):
Coq10b, Neb, D930020B18Rik, Cabcoco1, Fam53c, LOC100504348, Gdnf, Bhlhe22, Bcl6, D330013E07Rik, Slc7a11, Ifit1, A930006K02Rik, 5730409N24Rik, Arhgap45, Dclk3, LOC553096, Gbp6, Garre1, Gm19313, Nr4a2, Homez, 5330406M23Rik, Plscr1, B230114P17Rik,
Furin, Rab30, Plcb3, Nckap5, Nexn, Zfp180, Cnmd, S100a9, 2810459M11Rik, Lrig2, 4930422C21Rik, Tmem132c, Gm15622, Rsbn1, Klf15, Shroom4, Ctse, Drgx, Hspa2, Dysf, Edn1, Rhpn2, Wnt6, AI956758, Mertk,
Ythdf1, Dmxl1, A630014C17Rik, Phf6, C030011L09Rik, Rbm14, Scn11a, Brwd3, Sowahb, 9530085L11Rik, Zfp326, AA407881, Ctla2b, Slc15a5, Bdnf, Ccdc3, Txnip, Zbtb40, Ninl, Susd6, Egr2, Hspa1b, Bcl6b, Zfp189, C030023E24Rik,
Atf3, Egr3, Epc2, Zdbf2, Timp1, Homer1, Unc5d, Irgm2, Zbtb11, Ciart, BB182297, Acer2, Gvin1, Snx16, Ccdc85a, Cd14, Pcdh19, Epha3, Pir, GM20120, Dnah7b, 0710001D07Rik, Phgdh, Dbp, Lcn2,
Actc1dt, Mapk13, D3Wsu106e, Zmym1, BC052040, Gm10336, Spry4, Dusp4, GM19512, Klf4, Per1, E430024C06RIK, Usp2, A130064L14RIK, Hmcn1, Dcun1d3, Cep170, Rnase1, Bag3, A730054J21Rik, Tsc22d3, C030046G05, Nr4a1, Grin3b, B830012L14Rik,
Fut1, Chst9, Qser1, 9030607L20Rik, Plscr2, Rgs16, Mcpt2, Gcnt1, 5430440L12Rik, Irf5, C330006P03Rik, Gm6756, Pole4, Samd8, Fos, Ppard, Kcnq1ot1, Zfp541, Serinc2, Neurod6, Kcnj12, Tent5a, Arhgap11a, Hycc2, Cebpd,
Sema6b, Slc41a3, Cacna1c, Glo1, Sycp1, 1700052M18Rik, Lratd1, Zbed4, Esyt3, Dusp6, Ccnk, Swt1, Desi2, Kcnj2, Rps6ka3, A930036K24Rik, H2-T7, Rbm12b1, Taf4, Hey2, Nr4a3, Ifrd1, Per2, Ctla2a, Klf2,
Fzd1, Tigd2, Serpinb9, Cry1, Gh, Ccdc117, B3galt2, Trim67, 2900084O13Rik, Prg4, D230044B12Rik, Syt10, Vwa7, Vwf, Avpr1b, Tbx6, Rbks, Krt19, 1700105P06Rik, 9430025N12Rik, 6030487A22Rik, Nostrin, Oaf, H2-Q6, A330023F24Rik,
Nlrp5, Dmp1, Ccn2, Slc16a7, Klf6, Zbtb16, Gprc5c, Map2k6, R3hdm2, Jchain, Gm19719, Iqcc, Klf16, Zc3h12c, Tmc4, Slco1c1, Apold1, Olfml3, Acsl4, Nanos1, Olfm4, Spaca9, Eomes, Plac8, Ch25h,
Ccdc146, 4930422N03Rik, Pygl, Xk, Hoxaas2, Osmr, Eva1a, Robo4, Cntn4, 2610021A01Rik, Rc3h1, Prdm16os, Pcsk1, Irs1, E130002L11Rik, Prl2c3, Mthfd1l, H2-Q7, 4933412O06Rik, Dcaf10, 1700102P08Rik, Sh3tc1, 2900016J10Rik, D15Wsu126e, 5430421B17,
Insyn2b, Alpk2, Atp10d, Rtn4rl1, Hspa1a, Slc5a1, Gm1123, Cep120, Adgrf5, GM19346, Sgk1, GM19270, Stk32a, Pamr1, Ifit3, Pprc1, Slc18a3, 8430436C05RIK, 5730471H19Rik, Fosl2, Zfp451, Rbm12, Arfgef3, 1200015M12Rik, Pura,
Tpm4, Prss16, Gm10700, Tia1, Zfp229, Max, Kctd9, Ssh2, Smg7, Pcdhb7, Gm7694, Pdk4, Upb1, Rbm15, Sinhcaf, Zfp879, Egfl6
